Gene list: BRD-K28296557_Akt inhibitor IV_MDST8_6.0_h_10.0_um
Species: Homo sapiens
Database: Harmonizome dataset LINCS L1000 CMAP Signatures of Differentially Expressed Genes for Small Molecules
Set type: small molecule perturbation
Association: gene-small molecule associations by differential expression of gene following small molecule perturbation
Measurement: gene expression by L1000 assay

Increased expression (101):
- ANK3 (ankyrin 3)
- SPP1 (secreted phosphoprotein 1)
- SGK1 (serum/glucocorticoid regulated kinase 1)
- HERPUD1 (homocysteine inducible ER protein with ubiquitin like domain 1)
- ANKRD10 (ankyrin repeat domain 10)
- GLA (galactosidase alpha)
- CD24 (CD24 molecule)
- C21orf91 (chromosome 21 open reading frame 91)
- DDIT3 (DNA damage inducible transcript 3)
- POLE2 (DNA polymerase epsilon 2, accessory subunit)
- TNS3 (tensin 3)
- ATF4 (activating transcription factor 4)
- HMOX1 (heme oxygenase 1)
- IER5 (immediate early response 5)
- XBP1 (X-box binding protein 1)
- VEGFA (vascular endothelial growth factor A)
- SPRED2 (sprouty related EVH1 domain containing 2)
- WARS1 (tryptophanyl-tRNA synthetase 1)
- EGR1 (early growth response 1)
- ZNF586 (zinc finger protein 586)
- RCAN1 (regulator of calcineurin 1)
- PPP1R15A (protein phosphatase 1 regulatory subunit 15A)
- ATF3 (activating transcription factor 3)
- PLAU (plasminogen activator, urokinase)
- 1060P11.3
- CFLAR (CASP8 and FADD like apoptosis regulator)
- DDIT4 (DNA damage inducible transcript 4)
- MT1G (metallothionein 1G)
- CEACAM6 (CEA cell adhesion molecule 6)
- NFKBIA (NFKB inhibitor alpha)
- SLC39A8 (solute carrier family 39 member 8)
- CEBPD (CCAAT enhancer binding protein delta)
- KLF6 (KLF transcription factor 6)
- NEAT1 (nuclear paraspeckle assembly transcript 1)
- KLHDC10 (kelch domain containing 10)
- ITGA6 (integrin subunit alpha 6)
- NEB (nebulin)
- NFAT5 (nuclear factor of activated T cells 5)
- RIPK2 (receptor interacting serine/threonine kinase 2)
- CHIC2 (cysteine rich hydrophobic domain 2)
- UBQLN2 (ubiquilin 2)
- BAG3 (BAG cochaperone 3)
- TP53BP2 (tumor protein p53 binding protein 2)
- GADD45A (growth arrest and DNA damage inducible alpha)
- BCL6 (BCL6 transcription repressor)
- TFF3 (trefoil factor 3)
- JUN (Jun proto-oncogene, AP-1 transcription factor subunit)
- SLC3A2 (solute carrier family 3 member 2)
- ARHGEF2 (Rho/Rac guanine nucleotide exchange factor 2)
- SLC7A5 (solute carrier family 7 member 5)
- HSPA1A (heat shock protein family A (Hsp70) member 1A)
- DNAJB1 (DnaJ heat shock protein family (Hsp40) member B1)
- SLC75A1 (solute carrier family 75 member 1)
- EPAS1 (endothelial PAS domain protein 1)
- UPP1 (uridine phosphorylase 1)
- PLAT (plasminogen activator, tissue type)
- ICAM1 (intercellular adhesion molecule 1)
- HSPA6 (heat shock protein family A (Hsp70) member 6)
- UGT2B28 (UDP glucuronosyltransferase family 2 member B28)
- NEDD4L (NEDD4 like E3 ubiquitin protein ligase)
- MMP14 (matrix metallopeptidase 14)
- SLC38A1 (solute carrier family 38 member 1)
- FST (follistatin)
- MT1E (metallothionein 1E)
- KLF5 (KLF transcription factor 5)
- EGFR (epidermal growth factor receptor)
- KLHL24 (kelch like family member 24)
- DEPP1 (DEPP autophagy regulator 1)
- ADM (adrenomedullin)
- IDO1 (indoleamine 2,3-dioxygenase 1)
- NPC1 (NPC intracellular cholesterol transporter 1)
- SCGB1D2 (secretoglobin family 1D member 2)
- NFIL3 (nuclear factor, interleukin 3 regulated)
- IRS2 (insulin receptor substrate 2)
- ASNS (asparagine synthetase (glutamine-hydrolyzing))
- NIBAN1 (niban apoptosis regulator 1)
- PTGS2 (prostaglandin-endoperoxide synthase 2)
- SMAD5 (SMAD family member 5)
- CA2 (carbonic anhydrase 2)
- CCNG2 (cyclin G2)
- DNAJB9 (DnaJ heat shock protein family (Hsp40) member B9)
- BTG3 (BTG anti-proliferation factor 3)
- SPAG9 (sperm associated antigen 9)
- IFRD1 (interferon related developmental regulator 1)
- MMP9 (matrix metallopeptidase 9)
- SPEN (spen family transcriptional repressor)
- CDC42 (cell division cycle 42)
- DUSP10 (dual specificity phosphatase 10)
- MTHFD2 (methylenetetrahydrofolate dehydrogenase (NADP+ dependent) 2, methenyltetrahydrofolate cyclohydrolase)
- PSMF1 (proteasome inhibitor subunit 1)
- KRT14 (keratin 14)
- CHAC1 (ChaC glutathione specific gamma-glutamylcyclotransferase 1)
- PMAIP1 (phorbol-12-myristate-13-acetate-induced protein 1)
- KLF9 (KLF transcription factor 9)
- CYP27B1 (cytochrome P450 family 27 subfamily B member 1)
- ECM1 (extracellular matrix protein 1)
- MDFIC (MyoD family inhibitor domain containing)
- RLF (RLF zinc finger)
- MT1F (metallothionein 1F)
- CHI3L1 (chitinase 3 like 1)
- NR4A3 (nuclear receptor subfamily 4 group A member 3)

Decreased expression (71):
IARS2, HOXC6, PLOD2, CALD1, CLU, HSPA8, SLC5A6, FHL1, UNC119B, SOX2, COL3A1, YWHAB, ISYNA1, EFEMP1, CXCL12, NRCAM, DCN, ADH1B, EIF1AY, TGFBR2, POSTN, MYCBP, KAZN, DDX3Y, PRAME,
SUCLG2, CCNE2, TBL1X, HES1, C7, GPX3, TNC, LAMB1, RGS5, RBM3, SEPTIN6, FBN1, GATA3, BST2, KANK2, SORD, COL1A2, HLA-DQB1, PRDX2, CCL2, SERPINF1, PIR, PNMA8A, COL4A2, USP14,
CYP1B1, ACTA2, VCAN, MGP, FUCA1, NR2F2, TSEN2, TRIM14, RRM2, CAVIN1, HLA-DQA1, ADAM28, KRT19, ELOVL6, GLDC, CEMIP2, OBSL1, COL1A1, CDC25A, MARCKSL1, MSMB
